Organism: Homo sapiens
Source: Harmonizome dataset Tahoe Therapeutics Tahoe 100M Perturbation Atlas
Set type: drug perturbation
Association: gene-drug perturbation associations by differential expression of gene following drug perturbation
Measurement: gene expression by RNA-seq

Increased expression (100):
CD109, MDM2, TRIM2, NAV2, PRKD1, NAV3, CPEB2, ZEB2, NAMPT, PPP1R12B, KIF13A, LUC7L2, APP, DST, GULP1, RUNX1, RNF150, PLA2G4A, CD44, AKAP9, SOX6, GBP2, DCT, DMD, GRID1,
ANXA2, ESYT2, ROBO1, MRTFA, KDM3A, CLIP4, TJP2, LARGE1, GNPDA1, QKI, SSH2, LRRTM4, ARHGAP24, TENT5A, UTRN, ZNF608, MED13L, ZBTB20, NUCKS1, FBXL7, RHOBTB3, PPP2R2B, FBXO7, TMEM123, SOD2,
ETS1, WDFY1, ELF2, RAD21, OGA, CDK19, SEMA3C, TNRC6A, PDZRN3, ITGBL1, HMGB2, CAMTA1, DIP2B, CYP27A1, IFI16, P4HA1, MCC, C1orf21, MAP3K2, ARL6IP1, PLEKHA5, RBM33, TOP2A, LDHD, HIPK2,
AUTS2, NRG1, ZBTB10, IL1RAPL1, MKI67, WDR43, COL5A2, SORBS2, MEF2C, KDM6A, STXBP1, SESN3, SLC7A5, TKT, NCOR2, SREK1, LRRFIP2, EYA1, GPHN, FUBP1, MSI2, EIF2AK3, LCORL, CENPE, ZNF654

Decreased expression (100):
- FN1 (fibronectin 1)
- GAPDH (glyceraldehyde-3-phosphate dehydrogenase)
- HIVEP3 (HIVEP zinc finger 3)
- SERPINE2 (serpin family E member 2)
- IGFBP3 (insulin like growth factor binding protein 3)
- PITPNC1 (phosphatidylinositol transfer protein cytoplasmic 1)
- TANC2 (tetratricopeptide repeat, ankyrin repeat and coiled-coil containing 2)
- VGF (VGF nerve growth factor inducible)
- HSP90B1 (heat shock protein 90 beta family member 1)
- PTPN12 (protein tyrosine phosphatase non-receptor type 12)
- NLGN1 (neuroligin 1)
- EGR1 (early growth response 1)
- NPAS2 (neuronal PAS domain protein 2)
- AKAP12 (A-kinase anchoring protein 12)
- MT2A (metallothionein 2A)
- FYN (FYN proto-oncogene, Src family tyrosine kinase)
- IGFBP5 (insulin like growth factor binding protein 5)
- FRMD4A (FERM domain containing 4A)
- NPC1 (NPC intracellular cholesterol transporter 1)
- MAML3 (mastermind like transcriptional coactivator 3)
- MAGI2 (membrane associated guanylate kinase, WW and PDZ domain containing 2)
- NHSL1 (NHS like 1)
- INPP4B (inositol polyphosphate-4-phosphatase type II B)
- COL19A1 (collagen type XIX alpha 1 chain)
- PTK2 (protein tyrosine kinase 2)
- NDRG1 (N-myc downstream regulated 1)
- HSPA5 (heat shock protein family A (Hsp70) member 5)
- TNNC1 (troponin C1, slow skeletal and cardiac type)
- MDGA2 (MAM domain containing glycosylphosphatidylinositol anchor 2)
- P4HB (prolyl 4-hydroxylase subunit beta)
- IL1RAP (interleukin 1 receptor accessory protein)
- PARVB (parvin beta)
- PHC2 (polyhomeotic homolog 2)
- DCBLD2 (discoidin, CUB and LCCL domain containing 2)
- TMSB10 (thymosin beta 10)
- MACROD2 (mono-ADP ribosylhydrolase 2)
- CDK14 (cyclin dependent kinase 14)
- SNTB1 (syntrophin beta 1)
- PTPN14 (protein tyrosine phosphatase non-receptor type 14)
- PDIA4 (protein disulfide isomerase family A member 4)
- RBPJ (recombination signal binding protein for immunoglobulin kappa J region)
- LEF1 (lymphoid enhancer binding factor 1)
- PABPC1 (poly(A) binding protein cytoplasmic 1)
- RNF145 (ring finger protein 145)
- S100A6 (S100 calcium binding protein A6)
- CHSY1 (chondroitin sulfate synthase 1)
- PRELID2 (PRELI domain containing 2)
- ACTN1 (actinin alpha 1)
- IGF1R (insulin like growth factor 1 receptor)
- ITGB3 (integrin subunit beta 3)
- VIM (vimentin)
- LOC112694756 (uncharaterized LOC112694756)
- CLMN (calmin)
- FMN1 (formin 1)
- GPC6 (glypican 6)
- KHDRBS3 (KH RNA binding domain containing, signal transduction associated 3)
- ATP2B1 (ATPase plasma membrane Ca2+ transporting 1)
- SLC2A3 (solute carrier family 2 member 3)
- TAC4 (tachykinin precursor 4)
- PKM (pyruvate kinase M1/2)
- BRIP1 (BRCA1 interacting DNA helicase 1)
- FMNL2 (formin like 2)
- PTPRG (protein tyrosine phosphatase receptor type G)
- TBC1D22A (TBC1 domain family member 22A)
- SDC2 (syndecan 2)
- RNF19A (ring finger protein 19A, RBR E3 ubiquitin protein ligase)
- TMEM178B (transmembrane protein 178B)
- MCTP1 (multiple C2 and transmembrane domain containing 1)
- SPRED1 (sprouty related EVH1 domain containing 1)
- ITPR1 (inositol 1,4,5-trisphosphate receptor type 1)
- HSP90AB1 (heat shock protein 90 alpha family class B member 1)
- FOSL1 (FOS like 1, AP-1 transcription factor subunit)
- GDF15 (growth differentiation factor 15)
- PTGS2 (prostaglandin-endoperoxide synthase 2)
- MEF2A (myocyte enhancer factor 2A)
- WWTR1 (WW domain containing transcription regulator 1)
- PDIA3 (protein disulfide isomerase family A member 3)
- PRKRIP1 (PRKR interacting protein 1)
- FTL (ferritin light chain)
- MCL1 (MCL1 apoptosis regulator, BCL2 family member)
- ATP1A4 (ATPase Na+/K+ transporting subunit alpha 4)
- ARPC2 (actin related protein 2/3 complex subunit 2)
- ZSWIM6 (zinc finger SWIM-type containing 6)
- MTHFD1L (methylenetetrahydrofolate dehydrogenase (NADP+ dependent) 1 like)
- BACE2 (beta-secretase 2)
- NOS1AP (nitric oxide synthase 1 adaptor protein)
- DOCK4 (dedicator of cytokinesis 4)
- ST3GAL1 (ST3 beta-galactoside alpha-2,3-sialyltransferase 1)
- MYO10 (myosin X)
- TLE4 (TLE family member 4, transcriptional corepressor)
- GLS2 (glutaminase 2)
- EHBP1 (EH domain binding protein 1)
- SEC24A (SEC24 homolog A, COPII component)
- SEMA3A (semaphorin 3A)
- LINGO2 (leucine rich repeat and Ig domain containing 2)
- CSNK1E (casein kinase 1 epsilon)
- RYBP (RING1 and YY1 binding protein)
- CPED1 (cadherin like and PC-esterase domain containing 1)
- SAMD4A (sterile alpha motif domain containing 4A)
- PHLDA1 (pleckstrin homology like domain family A member 1)

Set: Trametinib (DMSO_C32
Trametinib (DMSO perturbation in C32 cell line (Tahoe Therapeutics)
